CPC014 VCAP 24H-BRD-K19540840-10.0
Homo sapiens, Enrichr library LINCS L1000 Chem Pert

Set type: genes differentially expressed after treatment with a drug or compound
Resource: https://clue.io/

Up-regulated or higher (35):
- DNAH6 (dynein axonemal heavy chain 6)
- CHAT (choline O-acetyltransferase)
- GMNN (geminin DNA replication inhibitor)
- CRISP3 (cysteine rich secretory protein 3)
- KLHL27 (kelch like family member 27)
- SPAG7 (sperm associated antigen 7)
- AJAP1 (adherens junctions associated protein 1)
- CFAP45 (cilia and flagella associated protein 45)
- DNAJC9 (DnaJ heat shock protein family (Hsp40) member C9)
- ASB1 (ankyrin repeat and SOCS box containing 1)
- XBP1 (X-box binding protein 1)
- GNB5 (G protein subunit beta 5)
- MSH6 (mutS homolog 6)
- ACOT13 (acyl-CoA thioesterase 13)
- MYL9 (myosin light chain 9)
- ABL1 (ABL proto-oncogene 1, non-receptor tyrosine kinase)
- ACTR5 (actin related protein 5)
- CDK2 (cyclin dependent kinase 2)
- PLA2G2E (phospholipase A2 group IIE)
- ADAR (adenosine deaminase RNA specific)
- NOTCH1 (notch receptor 1)
- CLTA (clathrin light chain A)
- NAXD (NAD(P)HX dehydratase)
- CLPX (caseinolytic mitochondrial matrix peptidase chaperone subunit X)
- BAHCC1 (BAH domain and coiled-coil containing 1)
- EP400 (E1A binding protein p400)
- GPLD1 (glycosylphosphatidylinositol specific phospholipase D1)
- CHRDL1 (chordin like 1)
- CIZ1 (CDKN1A interacting zinc finger protein 1)
- L1CAM (L1 cell adhesion molecule)
- C2CD2 (C2 calcium dependent domain containing 2)
- ITGB5 (integrin subunit beta 5)
- TFDP1 (transcription factor Dp-1)
- CHIC2 (cysteine rich hydrophobic domain 2)
- DDX18 (DEAD-box helicase 18)

Down-regulated or lower (19):
AKT1, APOF, BMAL1, CACNA1I, CAPG, CDKN2D, DUOX2, ECEL1, ENDOU, GTF2E2, HOXB8, HRH1, IFI16, IPO7, MEIS3P1, NPR2, PAK4, SKP1, TBC1D9
